CRCGN015_MCF10A_48H:P05
Homo sapiens, Harmonizome dataset Carcinogenome Chemical Perturbation Carcinogenicity Signatures

doxorubicin 32.67 um perturbation at 48 h in MCF10A (Carcinogenome)

Set type: small molecule perturbation
Association: gene-small molecule perturbation associations by differential expression of gene following small molecule perturbation
Measurement: gene expression by L1000 assay

Increased expression (1000):
WIF1, BZW2, DLK1, RNF25, PIK3R5, GPR162, VAV1, ST3GAL2, LGI2, MED9, DUSP9, GNB3, CELA2B, FBXL12, HOXC5, UPK1A, PTGIR, TNFSF8, TMEM143, DFFB, PCDHGA10, CNOT3, SALL2, DAO, FRY,
AARS1, CCDC9, SARM1, PSKH1, SHC3, TFAP4, TBC1D17, ZNF175, ARL4D, KIFC1, KCNJ1, BUB1B, KIAA1614, PRR3, SDC2, PIK3CA, ZNF671, PTPRN, DENND2A, ZNF79, RPL39L, ICAM5, NYX, ANKRD37, ZBTB44,
CACNG2, CALHM2, IRF9, GTF2IRD2B, TRPM2, LRRTM2, WDR62, TBX2, TAS2R4, ACVR2B, PRKCE, KCNJ5, SLC9A3, LIN37, ZNF253, DNAAF3, FUZ, HBA1, GRAP2, SV2A, MOCS1, NFKBIL1, CCDC181, EFNB3, RBM15B,
ORAI2, CCDC169-SOHLH2, AGK, ZNF132, SAMSN1, ALLC, PCDHGA8, SLC24A4, CAMK1D, SLC1A4, PNMA3, PTMS, WRNIP1, CCDC71, COLEC10, FCHO1, CENPO, FBXO41, MTMR10, KRT83, SLC5A2, GPR132, STIMATE, CAB39L, B3GAT1,
TRAIP, AMT, CLEC5A, ADCYAP1R1, TOM1L2, ZNF816, CYB5R5, CAMK4, PSMC3, ETV3, ITIH1, PYHIN1, TMEM121, TRHDE, HTR1E, WNT6, APOBR, KIF26B, PAF1, PDE1B, FAABTP, CHRM2, SEMA7A, SLC15A3, KIR3DL3,
RAPGEF1, SCG2, ZNF74, SIGLEC5, COL1A2, HMX1, ARPIN-AP3S2, INHBC, E2F1, HLX, BMP10, PGLYRP4, RGS17, SCN3A, PRSS23, CSRNP3, ZNF507, B4GALNT1, ZDHHC4, ARRB2, HROB, NRSN2, PICK1, OTOR, GRIN2A,
ZIM2, ATOH1, CNGA1, EGF, EMC9, DOK5, EFR3B, DAGLA, SRCAP, CNNM2, PPAN-P2RY11, RPUSD2, PCCA, CLDN14, DPF1, TBX6, CETN1, C3AR1, CCDC28B, SPATA6L, STEEP1, NGF, MRPL37, DRD5, SDK2,
PCDHB8, TERT, SALL1, MRM2, ARHGAP22, EFEMP2, XRCC3, TSSC4, TCP10L, PROX1, ZNF629, HAND2, SERPIND1, SPINT4, TBC1D10C, RFC4, RANBP3, SUSD4, SEMA6B, SGF29, NGRN, SIGLEC9, PRMT7, ZNF444, TBX4,
CEL, NHERF4, NXPH4, IFT140, CDT1, PCDHA9, ONECUT1, MAT1A, AIPL1, ZNF668, INKA2, PRSS16, HTR6, RNF216, KIFC3, TFDP2, DNAJC17, MLLT1, PAX1, ITGB3, SSBP2, PITX3, GPR176, SMG9, KLK1,
GFM1, FTCD, PTPN6, CRYBA4, TIMM22, MAPK11, MAPK12, AMBP, CADM1, MARK2, LEFTY1, RASA4B, SLC12A9, AMH, PPFIA3, KCNA1, VWA7, ARHGEF9, RRP9, ZNF500, ZNF343, ZNF835, BEST2, FKBP6, CHST4,
DGKG, PTGER2, OR10H3, NEUROD1, BLNK, BRS3, ZBTB48, LSAMP, NTN3, SOCS2, METTL2A, ANXA9, CT55, PRH1-TAS2R14, ADAP1, CRYGB, PREX2, AMN, FSHB, ADGRB2, IRF2BP1, IKZF1, CLIP3, C5AR1, DNASE1,
THY1, PILRA, AANAT, RFX1, AGAP2, TRPV5, RAB43, NPY4R2, ZNF688, VCY1B, ADAM21, KCNQ2, GNAT1, LZTS3, CDH20, OR10J1, PCDHGA9, GNG13, NMBR, TIMP2, RNF43, HOXC4, CHRNB2, PLPPR4, LAIR1,
RASA3, ST7L, PLGLB2, ZNF350, WNT2B, CRMP1, FKBP8, IL12A, PTPRD, UNC5C, NRGN, RDH8, MROH7, S1PR2, POMC, COL19A1, ASGR2, IRF5, DRC11, NXF3, RARG, KLHDC8A, OGFOD2, OR5I1, OR1G1,
NLRP3, CCL7, SEC14L4, DGKI, EMX1, FEV, GRPR, PKIA, ZNF221, IHH, NHLH1, TAS2R10, MAPK8IP2, FRMD1, NPHS2, PRSS50, CNMD, LINC02210-CRHR1, LOC102725023, GHRHR, RGL4, SSTR4, SMUG1, GPR63, REC8,
PDE6A, TLL2, DDO, BEGAIN, CIBAR1, ZNF804A, MADD, SIGLEC6, SYP, PTPRS, LIN7B, HTR1B, NCR2, TMEM158, LFNG, PTGS2, GSTT4, COLQ, GPRIN2, DCAF15, CIC, LIMD2, ANKRD44, ISYNA1, TRAPPC6A,
INSL5, ADAM30, ARR3, KLK15, IFT46, TRAPPC14, IGFBP3, GOLGA6B, TAS2R13, NCAPH2, AKAP3, COL6A1, SLC13A3, MYO16, PTCD1, USP19, PSPN, IL1RAPL2, GRTP1, AGTR2, NTHL1, INSRR, PHAF1, S1PR5, ARHGAP44,
CSF1, PMFBP1, GPR25, VPS33A, SCN4A, NTSR1, SLC2A4, CRYBA2, TCEANC2, SCN9A, ZPBP, CABP5, MMP23B, SYNGR1, TPSD1, DRD2, CPLANE2, ZNF768, MAMLD1, TMEM8B, NDST2, PRKCG, SSTR2, OSGIN1, LHX3,
PCDHGB5, UBOX5, MRPS18A, NEUROG3, C4BPA, SPTBN5, OR1D2, ASIC4, ABCA1, CCNJL, AVPR2, GABRA3, CHST8, TAS2R16, CDKL3, RHBDL1, NFATC4, ASCL3, HNRNPC, TREM1, ADH1A, CCR8, GRM7, IL9R, CA1,
BARX1, DHRS2, KIR2DS4, CORO2B, PROZ, PHKG2, TMEM223, CHRND, TMPRSS6, IQSEC3, PPP2R2B, RHEX, FICD, PCDHB13, PSME3IP1, CAPN9, IL1B, NTN1, ASRGL1, ZNF701, WDR46, PTAFR, STMN3, MS4A2, KRI1,
STX11, IQSEC2, TGM5, PLA2G15, SLC2A10, TAF6L, LRRC32, GPR15, OTUD7B, COQ8B, HTR1A, RPGRIP1L, ASIC2, ZNF467, HAO1, CEACAM4, GHRH, RGS9BP, KCNQ4, JCAD, CACNA1G, EVX1, EEF2KMT, ZNF821, KCTD2,
MTSS2, IKZF2, FSHR, HSF4, TUBA8, TEF, KLHL3, IRAK3, FCAR, FABP6, IGFBP5, KNG1, IL1R1, MPP2, ATF7IP2, COLEC12, GPR85, FCER1G, REEP2, ZNF506, SLC18A1, IFNW1, MAGEF1, CRELD1, UBE2L6,
CROT, CCDC33, GRM5, UPK2, UCP1, FGF21, MILR1, ACSM1, CACNA1B, SMIM41, MPIG6B, KCNB1, NDUFAF5, EDC3, PROP1, OR2H1, OR1A2, GRIK4, RARA, VTCN1, FAM90A1, PARP11, SIRT4, ZNF710, KCND1,
GABRQ, BFSP2, SLC4A5, AMHR2, GJA8, CEP41, MAGEC2, NECAB2, VAC14, LGALS13, EYA3, VENTX, UMOD, ZKSCAN4, CCP110, SAMD4B, JHY, DNAH6, MEPE, PEX11A, GP9, KCNQ1, PVRIG, KIR3DL1, FN3K,
SPATA7, NRXN3, GYPC, ZNF205, RAD54B, SLC18A3, POU6F1, SCAI, DNAI4, OR1E2, ANO2, CNGB1, EXD3, ABHD8, CCDC92, TSHB, PEDS1, HOXB8, BACE1, APOL5, GPR21, NDOR1, NEUROD2, PTPN7, AFAP1,
HIRIP3, ANKRD34C, FGR, ZNG1A, CEND1, IL25, FGF5, SLC34A1, E2F2, DNAH17, GFRA4, CPLX3, ALKBH4, TRPV2, ZBTB3, TEDC2, SEPTIN5, NTNG2, NR5A1, SNAPC4, OPN1MW3, PLG, TEX15, DCC, SNAPC2,
UBFD1, ACR, GPR137, CSDC2, CHIA, OR11A1, IL36A, RUSC2, ZP2, PAH, RRH, ENTREP2, CCDC82, KIR2DS2, PTGS1, ZNF287, ST8SIA3, CTRL, GIPR, DUSP11, GRK1, CD101, CELF3, PRDM8, FAM117A,
SERGEF, TAAR5, DNASE1L2, CRY2, ZNF197, DYRK4, TMEM259, PCK2, ZNF446, SLC9A5, HOXD11, SLC12A1, LRCH1, CLDN6, EEF1AKMT4-ECE2, GPRC5D, SPHK2, CACNA1E, RFX3, PTGDR, SLC16A8, ERBB4, HBG1, AQP8, ATP11B,
SLC22A13, IFFO1, GRIA4, NALF1, ASGR1, MGAM2, PCDHGA11, CIITA, SERPINA6, CYP26A1, DCAKD, ZNF787, HS3ST3B1, OR7C1, NFKBIB, MLLT3, LRRN2, CINP, ZNF606, SERPINI2, APBB1, PCDHA3, ARHGAP33, GNL1, MAGIX,
IKBKB, TRO, CHRFAM7A, TRPM8, SLC2A11, THOC6, IL23A, ZFPM2, CRHBP, FLRT1, ZNF549, CARD14, HPCAL4, MC5R, KRTAP5-3, RSBN1, EMC10, TAAR2, KCNN3, ANGPTL3, SLC7A4, MOGAT3, SPI1, RAB40C, PTPRJ,
CATSPERH, KRTAP2-3, PAX8, CXCL2, RCBTB2, CALY, SLC5A7, SART1, EPB41L5, ELL, CASS4, GABRB3, TACO1, TIMM50, OR3A3, MYOZ3, TP73, HILPDA, STXBP5L, ARMCX5-GPRASP2, ZNF559-ZNF177, CAMKV, HTR2C, SORCS3, ZNF613,
CD80, RGS14, OR1F1, CTXND1, TREML2, RTP4, ZNF282, SLC7A8, HS6ST1, BMP8A, GAL3ST4, MYO3A, MAP4K2, SLITRK2, IP6K1, MPPED1, TFAP2B, NRL, PTP4A3, PNLIPRP2, BICRA, APOBEC3G, GFOD2, SEPTIN4, ST6GAL1,
AMPD1, VPS50, SLC22A14, KANSL3, AJAP1, FFAR3, AGPAT3, GRIK3, THRB, KCNE2, TRABD, OR3A2, ZHX3, BET1L, AIF1, NANOS3, MRM1, WNT3, BRSK2, BMP3, CD300C, CLCNKB, SLC25A10, GJB4, CNPY3-GNMT,
SCN3B, GIT1, IL19, NPFF, CCDC40, NXPH3, AOC2, PLA2G2F, KIAA1549L, TMEM59L, SOX5, DOK1, IFT54, KCNB2, KRT32, PITPNM3, TAB1, HBD, TRPV6, EXOC6B, PIBF1, FOXJ1, TNFRSF17, CBL, HUNK,
MED22, WASHC5, TASL, NEU2, MNX1, ZC4H2, PLSCR2, NRDE2, NR6A1, ARHGEF10L, TBC1D30, RUSF1, ARHGAP24, PCDHB12, EMILIN1, TMEM39A, ACVR1B, HEYL, GUCA1B, BCAM, KCND2, PAX4, B3GALT5, ETV6, PKDREJ,
CFHR3, PPARA, PLPPR1, PTK2B, NPPA, KCNJ10, CBFA2T3, ZNF93, SLCO1B1, SLIT3, ZIM3, KIF25, KIF22, FCGR2B, NDST3, TTPA, PNLIPRP1, DNAH2, PYY, KLRC4, IL22, APOE, SAMD14, CORT, DKK3,
PCDHB6, CLDN8, WFS1, SLC6A1, CD1E, GPATCH2L, CACNA1H, LUZP4, PLEKHG5, ART4, PTGDR2, TCF15, PCDHGC3, SLC38A12, REM1, RBM12B, PTPRT, NCR1, PIK3R2, SEMA5A, CNTFR, DLGAP2, G6PC2, GJC2, HMGXB3,
PPP1R9A, TBL1Y, ADAM29, ZNF157, SPATA17, LOC102724560, ATP8B3, GABRG3, VIPR1, BSN, CRIPTO3, SHH, CHRM4, ATRNL1, SLC5A3, BEX2, ARID3B, ITIH4, SNTG1, TREX2, DYRK1B, MYBL1, CFAP69, EFNA2, OPRK1,
WDR73, ELAVL3, SH2D3C, CAMK2B, NPVF, E4F1, CLDN11, OR1D4, OR2J3, ZNF3, PHEX, RNF31, PDZD7, FGF14, MBOAT7, GABRB2, BAAT, GABRA4, EFCAB6, PRLH, RECQL4, CADM3, KIAA0513, SSTR3, CYP2A13,
GRM6, TENT4A, WNT4, FBF1, RNASE6, SOX3, OPRD1, SARDH, LHB, FAM204A, GNAT2, COL11A2, CMKLR1, KLHL29, CLDN9, SOCS4, TUT1, GFRA2, VN1R1, STK16, FRMPD4, ST8SIA5, GABRD, CCR1, TNFRSF13B,
TNFSF11, MTNR1A, PRKG1, HPX, DGKB, SLC22A17, MSI1, MAGI2, H4C7, GJA9, TAS2R7, GCNT4, GDAP2, GINS1, FBXO17, CRHR2, ACSM2A, CYSLTR2, PARD6A, SHOX, MAGEC3, GRK4, EMILIN2, SLC26A4, FGF23

Decreased expression (1000):
RGS2, KRT14, ANXA3, MSMO1, OAT, HSPB1, BAG3, IARS2, SLC25A46, LRP10, CDK7, CLTC, UFM1, KCNK1, TUBB6, MYC, PLK2, ZBTB35, PYGL, CDPF1, SPRR1B, VPS4B, ELOVL6, ACOT9, JPT1,
DSG2, ZBTB11, VDAC1, KHDC4, HSPA1A, WDR11, KRT17, PPIC, DHRS7, CD58, SLC39A6, CAMLG, EPRS1, IDI1, YME1L1, COL17A1, ZMPSTE24, ASCC3, MPZL1, MICU2, AKT1, CLOCK, CREG1, PARP4, CTSL,
NNT, AHNAK2, LAMC2, KRT10, KRT16, HACD2, ST6GALNAC2, SKP1, RNASE7, SPG11, TXNDC9, GTPBP8, ORMDL2, KIF14, MTMR6, ABI1, VPS28, PDCD6IP, FBXO7, NEK7, GGNBP2, GTF2A2, SLC35F2, SKIC2, MACF1,
TMEM267, XPO1, SH3D19, KIF5B, SYNGAP1, ARL6IP5, G3BP1, AKIRIN1, ETNK1, RNPEP, CCDC6, TRAPPC8, MCUR1, BIRC2, CCT3, DNAJC1, MRPS15, TIMM9, STAMBP, SUB1, CMPK1, SETBP1, COPB1, COMMD3-BMI1, STOM,
TARS1, LAMB3, DYNLT3, SOX15, HNRNPF, IBTK, COMMD3, CAP1, INPP4B, YTHDC1, UROS, DUSP14, FRS2, PPP2CA, ADRB2, LIMA1, RAB7A, YIF1A, JTB, UPF2, ARPP19, UBA3, APPL2, WAC, DDX5,
TGFBR2, MICA, MGST3, PCBD1, CNDP2, SPTLC1, MTPAP, STK25, G3BP2, MIS12, SKIC3, PIGG, KDSR, LDHD, FAM53C, KRT6A, POLR2B, BZW1, CTSV, CCT6A, ZMYND11, SUMF2, PUF60, USP8, STUB1,
S100A8, CMC2, ZNF106, NIT2, NEFH, ZDHHC6, PJA2, FAM20B, FHL2, PPP2R2A, LPGAT1, CAPZB, DECR1, ARL5A, LOC128125822, KRT6B, ACTR10, TMEM50A, DHX29, YRDC, BLVRA, SMAD2, ABCE1, TRAPPC3, IMPA1,
AVPI1, GALNT15, BNIP2, WASHC4, UBE3C, SACS, BECN1, HSPA4L, PALLD, GOLGA4, SMPDL3A, CLPX, DNM1L, YTHDF2, SNX24, BICD2, FKBP3, MEX3C, TMEM168, SLC30A9, ATP5F1A, USO1, LYPLA1, CHPT1, SRSF2,
MRS2, RAI1, ALG6, NCK2, SHOC2, RTCB, RBBP7, REXO2, ANXA5, TMEM165, RXYLT1, CRY1, RBFA, ANXA7, PEBP1, NRBF2, DMXL1, DDX46, SERPINB1, PIK3C2A, ATP1B3, RTRAF, UBB, GFUS, LGALSL,
ATP6V0E1, ZDHHC24, HEXIM1, PRKAR1A, LARS1, UGCG, LGR4, PRPS2, IL18, ASAH1, DCAF6, DDHD2, MAP1LC3B, ACSL3, SLC22A5, ATP6V1G1, GSK3B, RALB, USP14, RAB4A, VAMP8, LRBA, FGFBP1, EXOC1, TMEM87A,
CAV2, ADO, S100A2, SPRR1A, SREK1, NUP54, ACTG1, FSTL3, SLC25A3, TIMM13, TSPAN1, GALE, SAR1B, CCNI, EIF4EBP3, PPP1R12A, CSNK1A1, PSMB4, ADI1, SLC35D2, KIFBP, SLC35A5, KCTD3, TARBP1, RPS26,
GDI2, COX7C, ALDH9A1, PPA2, EFNB2, ANKRD17, OXCT1, CD81, POP5, RPS27L, PTGES, ATMIN, ASAP1, NDUFB1, CORO1C, PRKAG1, TMOD3, CASP7, TJP2, SLC19A2, MGST2, SRP72, MAP7, TMEM135, SEC24A,
PIK3R4, SOAT1, HPS5, LARP4, TOM1L1, MAPK9, PFKP, MARCHF7, GRSF1, SERPINB6, JMJD1C, UQCRQ, ACLY, PMF1-BGLAP, VPS26A, PPCS, RRAGC, GPATCH2, MAP4K4, STX17, HNRNPR, TAX1BP3, DNAJC9, PITRM1, PHF11,
PALS1, ATOX1, ITPRID2, MVP, CRK, NHP2, ITGB6, NOLC1, ITGA6, IGF2R, CLIC4, AFG3L2, CD164, DSC3, COX6C, ARGLU1, RDH11, ENOPH1, UBE2A, REEP5, CRTAP, INSIG1, GNG12, FGD6, CNRIP1,
AKAP10, S100A9, IPO7, EBNA1BP2, XPNPEP1, NPC1, SEC24B, WSB2, BCL10, EIF1, NAA35, ALG8, TCF12, KIF23, RPS27A, SOCS6, RFK, UTP20, LAMP2, PRELID3B, ISCU, PRDX1, GCNT1, SKIC8, OSBPL1A,
TBC1D4, HSP90AA1, LAD1, NPR2, SLTM, CSK, HNRNPDL, TDG, TMEM33, RETSAT, DAAM1, GCSH, RNF220, PTER, AKTIP, RABGGTB, NARS1, SLC25A36, PPIP5K2, TSPAN3, WDR1, SRRM1, YAP1, RCOR3, TWF1,
UTP3, PTGES3, DYNLL1, EMC6, TFB2M, SAV1, UQCR11, SLC41A3, NCOA4, GOLPH3, ABCB7, TIGAR, PPP1CA, SYNGR2, CLINT1, IDH3A, SERINC1, GOLM1, RPL36AL, RANBP9, GAPVD1, PIGH, SNX2, ACTR3, RPS6KC1,
TFF1, UAP1, USP33, PABPC1, IDE, ODAM, MRPL3, UCKL1, SNAPC1, SMYD2, BMS1, LOC128966597, PRKAA1, MST1R, CDC73, APOO, NDUFS5, IRX4, PRPF18, VCPKMT, PYROXD1, POLA1, DSG3, RHOB, SPAG1,
VAT1, ITGAE, HSD17B7, MYCBP, LUC7L3, SELE, PPP4R1, MUL1, SKAP2, HNRNPH2, PSMD1, PHYH, ATP6AP2, GCNT3, LOC102724428, GPM6B, UQCR10, CTR9, ZNF761, PWP1, TMCO1, AP1AR, ZC3H11B, INTS6, CLCA2,
CSTA, ZNF24, NEMF, TCERG1, MAP3K4, SRSF3, RSAD1, LYSET, PAIP1, PGM1, SSR1, DYNC1H1, EGFR, MTDH, SPRR2B, BCLAF1, QDPR, C1GALT1, TCN1, DNTTIP2, TOR1AIP1, PPA1, PYGB, PSMA4, VCP,
RUVBL1, RCOR1, MRPS16, COX17, CXCL13, TM4SF1, IARS1, FABP5, PARP1, NETO2, WAPL, PROCR, RBM25, MAPK1IP1L, ARPC1B, TRIP12, SLC52A2, CARMIL1, DNAJC10, GRAMD2B, LOC124907782, CCNA2, GPR87, GALNT1, SUCLG2,
PIGB, SERPINB3, TOR1AIP2, HOXA7, NCOA3, BAZ1A, PCNA, CLK4, EIF3I, P4HA2, BMAL1, TERF2IP, RLIM, URM1, UQCRC2, IMPA2, SCAND1, TRIM37, STAT3, CDK4, HSD17B12, MYO6, PPP6C, RPP38, DUSP10,
PLA1A, KRT7, BACE2, RPN1, YWHAB, KANSL1, TAF9, TJP1, UBA6, ESYT1, PSMD12, TDRD7, PRMT3, SEC23IP, CAB39, EXOC5, RABAC1, STAM, KLF5, UBP1, CLIP1, H2AZ1, ABCA5, PRPF39, CALML5,
MEMO1, LDLR, MRPS30, COX5A, GRB14, B2M, EOGT, COQ2, FRYL, RNF167, ASDURF, HNRNPK, CDA, RAB22A, CNPY2, NMD3, HMG20B, BCAP29, NDRG3, SRPRB, SET, ACBD3, TSNAX, DHTKD1, CDYL,
LRPPRC, HAUS4, GMDS, ANAPC5, BCAR3, ALDH18A1, PLEKHA1, PARN, EZH2, LGALS3BP, NUP58, CCNG1, HSPA8, SF3A1, ENDOG, CHMP4B, EPPK1, SMARCA5, COBL, VMP1, ATP5PD, SEC16A, BTN3A2, SEC23A, FDFT1,
EFNA1, MAPK6, PLEKHA5, MAP7D1, SNRPE, OGFOD1, ESRP1, SLIRP, SEC31A, PRRG1, INTS13, TBC1D9, PPID, CHEK2, MID1IP1, HEBP1, SREBF1, LGALS7B, PPP2R5E, SNX6, ARHGAP12, PFDN1, GUF1, HINT1, POTEF,
OSBPL8, BST2, DDTL, DHCR7, MYH9, LAMTOR2, TNFRSF10B, GLB1, EPS15, NAA15, NSA2, MYO5A, CTPS1, AIMP1, EIF3A, TIA1, SLC30A1, TACSTD2, ACY1, REST, YTHDF3, DARS2, CRYL1, ALDH1A3, PSMD10,
ZC3H15, SERBP1, SH3YL1, PSPC1, FASTKD3, TSPO, PIP4K2A, YWHAQ, GYG1, MSN, FNBP4, SELENOW, KPNB1, ZNF207, PSMA3, VAMP3, MPC1, SLC6A14, HNRNPAB, RPS6KA1, TRPC4AP, TOP2B, PABPC3, KIAA0232, FIS1,
ATP5IF1, TRIM16, CASZ1, TAC4, IVL, PTGDS, RNF11, YTHDC2, C2CD5, SLC25A32, EHBP1, TSPAN13, PLCB3, LAPTM4B, GNB1, DDX52, ENDOD1, HIPK3, NDUFS4, LXN, ELOF1, HOXA10-HOXA9, DDB2, CHD1, UBAP1,
NEK9, UBE2D3, LIN7C, RNF103-CHMP3, DGAT1, COX8A, EIF4B, RSU1, VAPA, RAB38, SECISBP2L, TMBIM4, KARS1, ATP5MJ, INTS12, DPP3, AKAP11, MIA, TMED3, DAZAP2, EPCAM, PPP2R3C, LANCL2, SPOP, GZMK,
SCRIB, RPP25, MIDEAS, F2RL1, CALM1, VPS35, AHCTF1, MISP, KMT5B, RPRD1A, WWTR1, CSTF3, RBBP6, BTBD3, MED17, TMX1, TMEM131, HEATR1, SUCLA2, PRG2, GNA11, MAPKAPK2, HOXA10, CDC123, ANP32B,
MPPE1, NUDT18, RIOK3, TAF1D, GPHRA, BRD2, DHRS11, HARS1, MARCKSL1, STK26, SCD, COPZ1, LOC127933115, SYNE2, RHOA, SULT2B1, EDF1, DERA, MAGED2, ANP32E, CYTL1, ARMCX6, MRPL39, MYO1E, FAM50A,
CAPN7, MTUS1, NME2, SEMA4D, DNAJB14, TBP, MOAP1, TEFM, RASAL2, ZNF185, ISCA1, CACYBP, SLC39A4, PLIN3, RBM6, LY75-CD302, RPS15A, STAP2, CLN5, CNIH1, NBR1, PLAC8, LIPG, DSG1, RECQL,
MYO5C, ECHS1, RPS29, TMSB4X, LRPAP1, SFPQ, ATP5F1D, RNMT, PKP3, CAPRIN1, DPY19L4, LSM1, TRIM38, S100A7, ZNF672, NPC2, XPOT, CDKN2AIP, SPCS1, CKAP5, PHB2, TRIP10, SEH1L, PLP1, POLR1A,
U2SURP, MTMR12, FLNA, EIF4E, HSPD1, SLC27A2, PUM2, NDFIP1, RBM14-RBM4, KPNA3, SERPINE2, CEP63, RUSC1, FASTKD5, ARPC5, TIPARP, JARID2, PHKB, DLGAP5, LSM4, FXYD5, DIMT1, TPM4, PHLDA2, PANK3,
PM20D1, VANGL1, ATP5F1C, ASH2L, GALNT2, RSRP1, TNFAIP3, SGPL1, SLC25A24, NDUFB3, LANCL1, HOMER1, PCMTD2, CEMIP2, DCTN3, HIGD1A, S100A11, MED13, CTSC, DYSF, EIF3J, CYP51A1, TFG, LDLRAP1, LAMTOR3,
TMEM134, ARMC1, ABCF3, DIAPH1, CD46, SPATA20, DHX15, MKNK2, CCDC59, MKNK1, USP1, TASOR2, OSBPL10, KRR1, CEP350, TUBGCP5, MLANA, STX7, GCH1, SIAH2, ELL2, ITCH, DNAJB1, RPL36, TM2D1,
ACSF2, RPL17-C18orf32, KRT81, CSE1L, SPAG9, ITGB4, IER2, ERBIN, CPSF6, NUDT9, LDHA, SLC46A3, HADHA, RNF4, RRP15, TMEM9B, IDH1, PIAS3, USP9X, MATR3, PCDHB16, GRINA, OXA1L, KPNA4, COL4A2,
KIF20A, ARL4A, ARL10, WDR44, HDAC1, CLNS1A, MRPL33, ANKFY1, CH25H, SEC11A, TRAM1, UBA1, RPS27, RPN2, MITF, EPHA2, DDB1, CALM2, CAND1, IMMT, DLAT, VOPP1, DLGAP3, JAK1, CBX3,
ZBTB24, OSBPL9, MNT, S100A14, EMC8, ARIH1, GNG10, COCH, PIR, STX16, USF2, CYTH1, INPP5F, RAB9A, TENT5A, RPRD2, KPNA2, OXR1, SIGMAR1, SLK, OXSR1, SLC30A5, GPRC5A, RBBP4, SOX9
